# CPC020 PC3 6H-digoxin-10.0

Organism: Homo sapiens
Source: Enrichr library LINCS L1000 Chem Pert
Set type: genes differentially expressed after treatment with a drug or compound
Resource: https://clue.io/

Up-regulated or higher (115):
- AASS (aminoadipate-semialdehyde synthase)
- ABCF2 (ATP binding cassette subfamily F member 2)
- ABHD2 (abhydrolase domain containing 2, acylglycerol lipase)
- ACAP1 (ArfGAP with coiled-coil, ankyrin repeat and PH domains 1)
- ADAMTS7 (ADAM metallopeptidase with thrombospondin type 1 motif 7)
- AMDHD2 (amidohydrolase domain containing 2)
- ANGPTL2 (angiopoietin like 2)
- ANP32A (acidic nuclear phosphoprotein 32 family member A)
- AP2S1 (adaptor related protein complex 2 subunit sigma 1)
- APOE (apolipoprotein E)
- APOO (apolipoprotein O)
- AQP1 (aquaporin 1 (Colton blood group))
- ARHGAP19 (Rho GTPase activating protein 19)
- ARHGAP22 (Rho GTPase activating protein 22)
- ARHGAP33 (Rho GTPase activating protein 33)
- ARHGAP35 (Rho GTPase activating protein 35)
- ARID5B (AT-rich interaction domain 5B)
- ARIH1 (ariadne RBR E3 ubiquitin protein ligase 1)
- ASIC2 (acid sensing ion channel subunit 2)
- ATF1 (activating transcription factor 1)
- ATP11A (ATPase phospholipid transporting 11A)
- ATP1A1 (ATPase Na+/K+ transporting subunit alpha 1)
- ATP2B1 (ATPase plasma membrane Ca2+ transporting 1)
- ATP5F1D (ATP synthase F1 subunit delta)
- ATP6V0E1 (ATPase H+ transporting V0 subunit e1)
- ATXN10 (ataxin 10)
- AURKA (aurora kinase A)
- BAP1 (BRCA1 associated deubiquitinase 1)
- BIN2 (bridging integrator 2)
- BMP10 (bone morphogenetic protein 10)
- BNIP3 (BCL2 interacting protein 3)
- BRS3 (bombesin receptor subtype 3)
- C11orf71 (chromosome 11 open reading frame 71)
- C1QB (complement C1q B chain)
- CACNG4 (calcium voltage-gated channel auxiliary subunit gamma 4)
- CACNG5 (calcium voltage-gated channel auxiliary subunit gamma 5)
- CALU (calumenin)
- CAPN10 (calpain 10)
- CARMIL1 (capping protein regulator and myosin 1 linker 1)
- CCDC59 (coiled-coil domain containing 59)
- CCKBR (cholecystokinin B receptor)
- CCND2 (cyclin D2)
- CCR1 (C-C motif chemokine receptor 1)
- CCR9 (C-C motif chemokine receptor 9)
- CD6 (CD6 molecule)
- CDH6 (cadherin 6)
- CENPS (centromere protein S)
- CEP104 (centrosomal protein 104)
- CERS4 (ceramide synthase 4)
- CHD8 (chromodomain helicase DNA binding protein 8)
- CHMP1B (charged multivesicular body protein 1B)
- CLDN15 (claudin 15)
- CLDN7 (claudin 7)
- CNPY2 (canopy FGF signaling regulator 2)
- CTRL (chymotrypsin like)
- CYP2R1 (cytochrome P450 family 2 subfamily R member 1)
- CYP51A1 (cytochrome P450 family 51 subfamily A member 1)
- DCT (dopachrome tautomerase)
- DPT (dermatopontin)
- DSG2 (desmoglein 2)
- EMC7 (ER membrane protein complex subunit 7)
- EN1 (engrailed homeobox 1)
- EPOR (erythropoietin receptor)
- GGA2 (golgi associated, gamma adaptin ear containing, ARF binding protein 2)
- GOLGA2 (golgin A2)
- GPR107 (G protein-coupled receptor 107)
- GRK3 (G protein-coupled receptor kinase 3)
- GRM5 (glutamate metabotropic receptor 5)
- GTF2H2B (general transcription factor IIH subunit 2B (pseudogene))
- HAVCR1 (hepatitis A virus cellular receptor 1)
- HNF4G (hepatocyte nuclear factor 4 gamma)
- HNRNPAB (heterogeneous nuclear ribonucleoprotein A/B)
- HOMER2 (homer scaffold protein 2)
- ICAM2 (intercellular adhesion molecule 2)
- IL1R1 (interleukin 1 receptor type 1)
- INF2 (inverted formin 2)
- ITGB2 (integrin subunit beta 2)
- JPT2 (Jupiter microtubule associated homolog 2)
- KIF2C (kinesin family member 2C)
- KIF5C (kinesin family member 5C)
- KNL1 (kinetochore scaffold 1)
- LAP3 (leucine aminopeptidase 3)
- LMCD1 (LIM and cysteine rich domains 1)
- LRPAP1 (LDL receptor related protein associated protein 1)
- LTBP4 (latent transforming growth factor beta binding protein 4)
- NABP1 (nucleic acid binding protein 1)
- NAXD (NAD(P)HX dehydratase)
- NOS3 (nitric oxide synthase 3)
- NOTCH1 (notch receptor 1)
- NPTX1 (neuronal pentraxin 1)
- ODAD2 (outer dynein arm docking complex subunit 2)
- P4HTM (prolyl 4-hydroxylase, transmembrane)
- PAIP1 (poly(A) binding protein interacting protein 1)
- PHKB (phosphorylase kinase regulatory subunit beta)
- PLSCR3 (phospholipid scramblase 3)
- PPIL2 (peptidylprolyl isomerase like 2)
- PRCP (prolylcarboxypeptidase)
- PSPH (phosphoserine phosphatase)
- RAD50 (RAD50 double strand break repair protein)
- RPAIN (RPA interacting protein)
- RPL28 (ribosomal protein L28)
- SLC14A2 (solute carrier family 14 member 2)
- ST6GAL1 (ST6 beta-galactoside alpha-2,6-sialyltransferase 1)
- SUB1 (SUB1 regulator of transcription)
- SYK (spleen associated tyrosine kinase)
- TAF1A (TATA-box binding protein associated factor, RNA polymerase I subunit A)
- TBXA2R (thromboxane A2 receptor)
- TGFB2 (transforming growth factor beta 2)
- TMEM230 (transmembrane protein 230)
- TRAPPC3 (trafficking protein particle complex subunit 3)
- TSKU (tsukushi, small leucine rich proteoglycan)
- UBQLN2 (ubiquilin 2)
- UGCG (UDP-glucose ceramide glucosyltransferase)
- ZNF443 (zinc finger protein 443)
- ZNF512B (zinc finger protein 512B)

Down-regulated or lower (50):
BNIP3L ZNF83 NPEPL1 PTPRJ HOXD11 GZMK FAM222B LYRM1 CFLAR FMO5 ALDH9A1 PHGDH DYNC2LI1 PAK6 CCN2 ZNF586 CACNB2 MAPKAPK2 ATP5MG HSPH1 GJB3 IGFBP1 ABCA2 NT5DC2 HBQ1
CHL1 PFKL NPY4R TMEM258 RFC2 DOCK6 KPNB1 CENPC ABCC3 RUVBL1 SLC75A1 KNG1 DHRS2 EML3 SERPINE1 MELK GABRP KXD1 CCDC25 PRDM14 CEACAM5 LPGAT1 CALML4 CSNK1A1 ZNF821
